CRCGN008_HEPG2_24H:G09
Homo sapiens, Harmonizome dataset Carcinogenome Chemical Perturbation Carcinogenicity Signatures

methoxychlor 10.0 um perturbation at 24 h in HEPG2 (Carcinogenome)

Set type: small molecule perturbation
Association: gene-small molecule perturbation associations by differential expression of gene following small molecule perturbation
Measurement: gene expression by L1000 assay

Increased expression (24):
- CYCS (cytochrome c, somatic)
- C2CD2 (C2 calcium dependent domain containing 2)
- HERC6 (HECT and RLD domain containing E3 ubiquitin protein ligase family member 6)
- BACE2 (beta-secretase 2)
- ADRB2 (adrenoceptor beta 2)
- RPL39L (ribosomal protein L39 like)
- NMU (neuromedin U)
- ST3GAL5 (ST3 beta-galactoside alpha-2,3-sialyltransferase 5)
- STAP2 (signal transducing adaptor family member 2)
- CEP57 (centrosomal protein 57)
- BAMBI (BMP and activin membrane bound inhibitor)
- FPGS (folylpolyglutamate synthase)
- OAS2 (2'-5'-oligoadenylate synthetase 2)
- ZNF589 (zinc finger protein 589)
- LPAR2 (lysophosphatidic acid receptor 2)
- PMM2 (phosphomannomutase 2)
- LOC122526780 (uncharacterized LOC122526780)
- MX2 (MX dynamin like GTPase 2)
- CDCA4 (cell division cycle associated 4)
- CCR5 (C-C motif chemokine receptor 5)
- CEMIP2 (cell migration inducing hyaluronidase 2)
- CDK19 (cyclin dependent kinase 19)
- MX1 (MX dynamin like GTPase 1)
- DDX60 (DExD/H-box helicase 60)

Decreased expression (30):
- LDHD (lactate dehydrogenase D)
- HERPUD1 (homocysteine inducible ER protein with ubiquitin like domain 1)
- TLCD3A (TLC domain containing 3A)
- MAP7 (microtubule associated protein 7)
- FASTKD5 (FASTK mitochondrial RNA regulator 5)
- DHRS7 (dehydrogenase/reductase 7)
- MAPK13 (mitogen-activated protein kinase 13)
- CLIC4 (CLIC family member 4)
- CASP3 (caspase 3)
- ATP6V1D (ATPase H+ transporting V1 subunit D)
- WASHC4 (WASH complex subunit 4)
- ALDH1A1 (aldehyde dehydrogenase 1 family member A1)
- CCP110 (centriolar coiled-coil protein 110)
- HSPA8 (heat shock protein family A (Hsp70) member 8)
- PLA2G15 (phospholipase A2 group XV)
- SNX11 (sorting nexin 11)
- NISCH (nischarin)
- TXNDC9 (thioredoxin domain containing 9)
- CEL (carboxyl ester lipase)
- NRIP1 (nuclear receptor interacting protein 1)
- RHOF (ras homolog family member F, filopodia associated)
- C1GALT1C1 (C1GALT1 specific chaperone 1)
- ARID4A (AT-rich interaction domain 4A)
- RPA4 (replication protein A4)
- KIAA0319 (KIAA0319)
- SLC16A7 (solute carrier family 16 member 7)
- LRPAP1 (LDL receptor related protein associated protein 1)
- CBX6 (chromobox 6)
- SNPH (syntaphilin)
- SBNO1 (strawberry notch homolog 1)
